Gene list: CRCGN008_HEPG2_24H:K10
Species: Homo sapiens
Database: Harmonizome dataset Carcinogenome Chemical Perturbation Carcinogenicity Signatures
Description: vorinostat 2.5 um perturbation at 24 h in HEPG2 (Carcinogenome)
Set type: small molecule perturbation
Association: gene-small molecule perturbation associations by differential expression of gene following small molecule perturbation
Measurement: gene expression by L1000 assay

Increased expression (603):
CCL2, CDPF1, DNM1, UBE2L6, FOXO4, ALDOC, CBR1, SKIC2, BPHL, TAC4, LGMN, POLD4, HMG20B, DFFA, CARMIL1, H2BC12, MLLT11, PLA2G15, TBPL1, IKBKE, PSMB8, STX1A, GNAI2, CORO1A, ST3GAL5,
TMEM50A, ZDHHC6, NPDC1, MVP, AMDHD2, PRKCD, NIT1, MYC, PEX11A, SHC1, E2F2, RPS6KA1, ID2, CEBPZ, DUSP6, NUCB2, LSR, INTS3, LRP10, USP6NL, BNIP3L, ABHD6, TRAPPC6A, RPA3, ANO10,
TMCO1, HMOX1, STAT3, DNAJB2, BACE2, IKZF1, COG2, ARFIP2, YTHDF1, INPP4B, RAC2, PTPN1, JARID2, COG7, CNPY4, BIN3, TWF2, GFOD1, SHARPIN, PRR15L, ZBTB22, CCDC71, SLC25A44, PBXIP1, IQCC,
CGRRF1, TNFSF12, PLCH2, GATA2, CCND3, DDB2, RBKS, SATB1, TERF2IP, RNF167, SCPEP1, CYCS, PPARG, GRN, NUDT9, IGF1R, CALM3, DRAP1, GDPD5, CATSPER2, PLCB3, HCFC1R1, KCTD5, PIK3R2, EGR1,
DYNC2I1, CCP110, DCUN1D4, TLE6, ICAM1, BBC3, TNFRSF13B, MRPS10, H2BC21, DDX10, ABHD4, CELF3, SEPHS2, ZMIZ1, TXNRD1, NME7, UNC93B1, GET1, CIB1, CCL14, WDTC1, TNFSF14, ARPIN-AP3S2, SARAF, ATG2A,
VAT1, SNAPC2, ABCC5, ORMDL2, NOX5, RPS6KB2, APBB1, GPR162, CREG1, INTS5, BTN3A1, CLTC, TIMP2, ZNF500, MAPK3, H1-2, KDM3A, CYP11B2, BAMBI, CALCOCO1, USB1, SEMA6C, STIMATE, RAB29, FURIN,
RFNG, GNB5, AARS1, SGCE, NAB2, HLA-E, NECAP2, PDE1B, CASP9, MYLK, H2AC6, ANKZF1, PIM2, PAOX, UGDH, GCC2, MXI1, EPN2, ZNF646, MYO9A, CLBA1, PTAFR, TCEA2, GALT, PPARD,
INPP1, ZNG1A, ZBP1, PECR, KIAA0319, TBXA2R, SALL2, IL17RA, SLC13A2, LBR, TCN2, NR5A1, COL21A1, GBA1, KCTD17, NDRG1, ARHGEF18, GLRX, SLC9A5, ITGA5, IGFBP3, BORCS6, FAM110D, DDOST, BCKDK,
SDK2, SERTAD3, GRINA, ETV5, TIPARP, OCEL1, ETV7, FPGT, SETD1A, ARHGEF3, DPY19L4, COPB2, LDB2, ELAVL3, H2BC5, HSF4, DYRK3, FKBP8, ALPK1, PLPPR2, FAXDC2, ADGRD2, CORO2A, CYP2A13, CATSPERH,
CPM, CFB, CPT2, RB1CC1, SPTBN4, SPEG, TNFSF9, HSD17B14, LRPAP1, TRIP6, KIF5C, HIBCH, SLC7A9, RGN, EFNA3, EFNB1, PLA2G7, MNAT1, KIAA0319L, BLVRB, CYP21A2, ATP6V0A1, ABCF3, CLDN6, MALT1,
NPHS1, CTF1, RNF5, JADE2, PSMB9, ERCC2, BET1, MMUT, PSMA5, FHIT, CLSTN3, XPNPEP2, NOTCH1, AMN, SMIM29, ARVCF, CLSTN1, FUCA1, CREB3L2, SEC24C, KRT17, UNC45A, MPHOSPH8, CRK, RBBP5,
ANKS1A, EIF2B3, CIC, ECE1, SHBG, ADAM23, TMEM14A, PRR14, TAX1BP1, TBC1D10C, LSP1, ARMCX4, SORBS3, DNASE1L2, SCGB1A1, PPP1R16B, TSNAX, PGPEP1, RASGRP2, PTP4A3, FKBPL, LPXN, SH3BP5, DDN, COG4,
ARHGEF40, MRC2, CD3D, CCL3L3, SUN2, TNFSF10, AP2M1, MAST3, NFKBIL1, MMP14, SSTR3, ARSF, KIAA0930, HDAC7, KHDC4, SLC67A1, ADGRL1, SLC12A9, FOXC2, STUB1, PRLH, CCL4, MMP15, UBE2W, IL11RA,
CCDC92, CYP17A1, KCNJ9, TAF1, TSPYL2, GET3, STXBP1, DENND2D, FANCF, EPHX1, KCTD13, LOC127933115, TTLL3, WDR47, MAP3K3, TCF15, RIC3, CASP1, CCDC25, WDR13, DUX4, DNASE2, CAP1, DNAJC8, CCR6,
IGSF6, KIAA1614, IP6K1, SERGEF, DSE, RTN2, ZCCHC14, FABP4, ARHGDIG, ADH5, ACBD4, SH3BP1, PLD2, NPL, BCCIP, ARL3, MAPK8IP2, ADH1B, PAFAH2, IRS1, FAM110A, ICAM5, ZNF7, WDR44, SCGB1D1,
B4GALT7, AKR1C3, TASL, GK, TBK1, GSDMB, CARD14, ADRA2B, ROM1, MOSPD3, CD160, TUBA4A, PMVK, PTPN12, GPAA1, PI4K2A, SLC35A1, GNS, KCNQ1, ZNF277, GLT8D2, ADAM9, SLC2A6, SLC2A9, TPMT,
SYP, NGF, DMTN, SYT12, ARSA, DGAT1, PRR13, PCLO, NYNRIN, ADGRL4, C1QA, INTS8, IFNG, TNKS, USP20, GIMAP5, BST2, IL33, PHF1, GM2A, H2BC4, L2HGDH, ATF6, SLC5A1, GPR153,
RNF170, SLC38A6, CYB561, ALAS1, ZMAT5, SAA2, ALKBH4, WDR19, KANK3, SFXN1, GRB10, LIN7C, CORO7-PAM16, ALX3, SLC25A4, RING1, BCL10, REEP2, SCARB1, FDXR, OPTN, NR1I3, DLK2, OARD1, MAGEH1,
SIRPA, TRIB1, FBXL15, RSU1, AGPAT1, CBX7, LOC107986346, ATP6V1E1, MLEC, GEMIN6, AKAP8, PHYHIP, ABLIM3, RRAS, RNFT1-DT, ARID5A, FAM131A, KRT2, CCL24, TMPRSS15, BBS4, KRT1, APOL2, PAFAH1B3, ZFC3H1,
CYP4F2, DENND2B, MRNIP, SLC8B1, LEPROTL1, CXCR6, BSG, NEU2, GLYR1, CSGALNACT1, MT1X, CCNJL, ZNHIT1, DTX2, C4A, MT1E, UBXN2B, CYTH1, RNF40, MUC3B, GRWD1, CAB39, GCDH, CACNA2D2, MAPRE3,
USP15, GPR45, HPSE, RASA4B, LOC122526780, PDCD1, TNFRSF25, MCUR1, TINAGL1, EGR3, RAPGEF4, IFT38, GABARAPL2, GALK1, SH2D3A, MYOG, FBXO3, TMEM53, SLC50A1, ABCG1, FAM107A, TMED10, DNAJC24, PPP2R2D, RSRC1,
OSGIN1, GMPPA, POT1, PPFIA3, MRAS, TRHDE, ERCC5, DAPP1, PDE6D, CRIP2, SLC17A7, AKIP1, GNAI3, ATP6V1H, CD209, TRAFD1, MITF, CACNA1H, KLHL25, PCDHGB5, H2AC25, CLDN5, SPSB3, NRCAM, PDK4,
GFRA1, PFKM, SOWAHC, VAMP4, CLEC16A, CROT, CD2, SLCO2B1, YJU2B, DGKA, CEP57, PRKACG, MAGEC1, VPS33A, AOX1, ATP1B2, ABI2, BCAM, PALLD, ZNF506, P4HA2, HDAC5, RUSF1, IER3, CLDN9,
MKLN1, CSDC2, DNALI1, FGFR1, H2BC9, FBXO2, IL25, CALCRL, FLT3LG, EFNA1, HIF1A, XPNPEP1, GPSM3, LIMS2, SIGLEC7, EFCAB14, MMP23B, DCAF10, SSH3, RUNX3, TNNT1, LPCAT4, RIN1, APBA1, MMP2,
SOX10, GNA11, CD40

Decreased expression (509):
SLC5A6, ADI1, RPIA, SLC35F2, SUV39H1, TCERG1, TLCD3A, PSMG1, CNDP2, ICAM3, PLOD3, TCTN1, KEAP1, FAIM, FOSL1, SPAG4, POLE2, TRIB3, SCCPDH, PLK1, RRAGA, ATF5, DCK, SACM1L, PGM1,
PLEKHJ1, CHEK1, CCDC86, MELK, CDK1, ZW10, DERA, UBE2C, LOC124907782, TATDN2, CCNA2, BDH1, MYBL2, NNT, AURKB, CDK4, SPAG7, NT5DC2, IARS2, PCBD1, LRRC41, NFKBIA, SQOR, HMGA2, MRPS16,
HMGCS1, GTPBP8, PCNA, GNAS, ZNF586, NRIP1, DDX3Y, ITGAE, NUP85, SOAT2, PPP2R3C, HJURP, HADH, GLOD4, TMEM109, ISOC1, PROS1, DCTD, THOC1, PHF2, MCM10, ACYP2, SLC35B1, FBXO7, POLA2,
DEPDC1, ACOT2, GINS2, FOXM1, SYPL1, CHAF1B, ERBB2, DONSON, FANCG, NSD2, CASC3, CCDC15, PRPF4, KLHL21, XRCC3, ECH1, MSRA, TPM1, C2CD2, ZBED1, TACC3, ITGB5, TWSG1, PROSER1, ENDOG,
LANCL2, POLK, HEBP1, POLR2I, CDCA8, YKT6, TRIP13, TMEM97, PPIE, CHURC1-FNTB, CDC25A, NCK2, TFDP1, ASPSCR1, CPSF7, MARCKSL1, NCAPH, NENF, VAV3, MAPK13, PCCB, CDK2AP1, SPDEF, CD320, EXO1,
PLK4, NUP88, CDC45, RBM14-RBM4, ACAA1, ANP32B, TSPAN6, POLE, C5, GALE, DPP3, CCNH, SPC25, CDT1, ETFB, HSPA8, MLH1, KANK1, REEP5, PUF60, FEN1, LYRM1, HACD1, MRPL12, NDC80,
KIF15, CRYZ, MCM5, HMGCR, KRCC1, SMC4, RAD51, WSB2, OXCT1, MRPS2, HSPD1, BIRC5, GNG5, IARS1, MAP7, KIF11, CTPS1, PTS, CTPS2, NFIL3, RIBC2, SKA1, DTL, DSCC1, HEBP2,
MORC4, SEPTIN11, GNPDA1, GTSE1, PARVB, E2F1, SREK1, CAPN15, AVEN, CHAF1A, FIRRM, TIMM8B, RFC3, TEAD4, TROAP, HLA-DMA, TERT, USP22, KIF18B, PAICS, CARS2, IL4R, TYMS, RWDD2B, ANXA7,
DAZAP1, KNTC1, BUB1B, CA9, SH3TC2, KIF4A, PSMC1, DHFR, STX18, FXN, EPB41L4B, PHKA1, DOLK, SRSF2, CRTAP, SAC3D1, IRAK1, SYNGAP1, EPYC, NDUFB2, PSMA3, TIMCC, ENOSF1, FKRP, ZMYND11,
CDCA3, FBXO5, ZNF202, SNX19, CHFR, MIS18BP1, DNAH17, CDK5R1, YWHAH, APOE, ECPAS, PCYT2, TOP2A, HMGN2, GCN1, LOC102724594, MLYCD, SLC2A8, LRIG1, BNIP3, WASHC4, OXA1L, F8A2, CHD1, CDC6,
USP13, TTK, KCTD15, TDP1, SLC25A38, BORA, EXOSC8, IPO5, ADSS2, PCK2, SOX4, DUT, TXNL1, AP4M1, ABITRAM, CCNB2, CERS1, KRT34, ADGRA3, TUBGCP3, SEC13, DDAH1, RAB11FIP2, LMNB1, LSM3,
AURKA, PHF10, CRELD2, CCDC59, OIP5, POLA1, UBA5, TENM3, MAPK1IP1L, EPCAM, CERS2, CDC25B, CBFA2T3, CEP192, PARPBP, CASP7, SPTLC1, RCC1L, SEC16A, ERCC6L, WDHD1, ST14, DHCR7, SMIM10L1, HDDC2,
MYD88, SLBP, RBM15B, IBTK, GINS3, DECR1, ASF1B, ATP5PF, ETS1, CAPNS1, ACOD1, SLC35A5, CENPN, ABL1, BCL7B, CCNE1, HMGN3, CHODL, PPP2R3B, SPIN2B, TMPO, PTPN3, LRP12, UBA2, SHCBP1,
ATAD2, EXOC5, MRPL19, HMGB1, ENOPH1, RPH3AL, UTP20, HMGB3, HLCS, GYG1, SMARCB1, SIAH2, ZWINT, SRMS, ATP5MG, TIMELESS, CYP1A2, MTHFD1, VCP, ACLY, TMEM258, CACNA2D3, URM1, WDR77, DUS1L,
CCN4, MCM7, NUDT15, RFC5, MATN3, LTN1, NFYB, PRKRA, DENND4B, TRIM13, COL9A2, SLC12A7, BRCA1, TPX2, FDFT1, DSN1, HNRNPA2B1, NFKB1, MTHFD2, B4GAT1, BIRC2, CENPA, SNX11, DCPS, BACE1,
MYL3, PSMB10, MCRS1, G6PC3, ALDH18A1, EIF4G1, RSRC2, ZPR1, PIP4K2B, SPRR1A, RAB15, CENPE, ZCCHC8, SETD6, NIPSNAP3B, SCYL2, BMAL2, FAM193A, CHD1L, UGGT1, CHPT1, ERBB3, DCAF17, PPP2R5E, UGT2B17,
ARL2BP, RAB33B, TMEM11, ZNF460, FAM149A, GFPT1, PCNT, BRIP1, RAB23, UXT, ECT2, UBE2G1, EP400, USP14, COX16, SNRPA, NAXD, ENOX1, PIGP, GYS1, MICALL1, CPNE3, SLC1A4, LCMT2, MRPL39,
ZNF551, KIF23, PRRC2B, VAPA, KCNK12, GPR63, WDR1, GRHPR, RHOBTB1, NR2F6, UFC1, SCUBE2, PUS1, YBX3, BCLAF1, ARPC3, SLC17A9, PTER, PMPCA, PTX3, SAMD4A, ZNF134, MANEA, DCP2, KMT5B,
PIEZO1, ZNF215, NDUFB1, NOP14, TBC1D3G, ART3, AHSA1, IFRD2, SPRR3, MSANTD2, NDUFV2, KDM4D, NME1, AGMAT, TUBGCP5, H2AX, ZNF84, PARP2, VPS72, SLC25A13, PSAT1, DUSP3, E2F8, MYO5C, PPP6C,
ATP5ME, DNMT3A, ALG5, NEK3, NDUFS3, QTRT2, DYNC1LI1, RAD54L, PAIP1, MRPL58, RIOX2, REXO5, ADGRG6, PPP2CA, VBP1, PFAS, FIS1, MTF2, RCL1, UFL1, NIT2, MAP6D1, JMJD6, SQLE, CANT1,
AHCY, CEP43, ARL5A, RFX7, CLN6, RCBTB1, MKI67, PEBP1, ERAL1
